# AC-95-NR38_10uM

Organism: Homo sapiens
Source: Harmonizome dataset NIBR DRUG-seq U2OS MoA Box Gene Expression Profiles
Set type: drug perturbation
Association: gene-drug perturbation associations by differential expression of gene following drug perturbation
Measurement: gene expression by RNA-seq

Dose=10uM (Novartis)

Increased expression (189):
RPL28, C19orf33, RPL13A, RPL18A, RPS5, RPL18, C12orf57, MDK, PHPT1, RPL36, COX5B, TIMP1, RPS15, MRPL13, FAU, RPLP1, RPS11, RPL35, RPS18, RPL37, RPS9, RPL15, RPS16, OST4, RPLP2,
LGALS1, NDUFA11, MZT2B, CST3, RPS3, RPL10A, KRT17, UBA52, VPS28, BLOC1S1, ZNF90, RPS27, COX6B1, MYL6, RPS17, RPS28, SSR4, COX8A, MZT2A, MFAP2, SERF2, HCFC1R1, RPS10, GPX4, RPS29,
ANAPC11, RPL37A, TSTD1, RPS21, TMSB10, NDUFB7, POLR2I, SCAND1, GSTP1, RPL31, SELENOM, RPL38, RPL41, S100A9, HSPB1, GABARAP, NENF, RPL8, ROMO1, UXT, CCDC142, MT2A, RABAC1, RPL35A, RPL32,
CCNI, METRN, PCBP2, BLVRB, PPDPF, TAF10, RPS14, ELOB, NDUFB11, NDUFAF3, PRAF2, TNNI3, UBB, RPL23, PFDN5, FIS1, ATP6V0B, RRAS, RPL27A, NDUFS8, SLC25A6, SMDT1, EIF4E2, APRT, FAAP20,
YIF1A, SELENOW, POLR2L, S100A6, CD81, RSL24D1, IFITM3, PAFAH1B3, RPS2, NPC2, UBXN1, NAXE, TNRC18, TBCB, RPS15A, MFGE8, TMEM119, CAVIN1, FTL, ALKBH7, BAX, CNFN, DDTL, GAPDH, ETHE1,
CDC20, MAGED2, RNASEK, JOSD2, MYL2, NAPSA, UBC, ECI1, IL18, CLEC11A, TRMT112, DNPH1, SYTL1, FAM89B, SNX8, GPC1, FKBP2, COMMD4, TIMM17B, IMPDH2, TMEM9, NME3, COPE, DPM3, PPP1CA,
BCL7C, GAS6, TNNT1, PAXX, C19orf53, RNASEH2C, GUK1, UQCR11, GPAA1, EMC3, RPL30, MYL9, LAGE3, NNMT, TMEM160, TAGLN, RUVBL2, ZNRD2, AKAP3, NDUFA2, RACK1, NHP2, RHOC, SMIM29, METTL26,
EIF3G, LIN37, TMEM256, TNFRSF12A, NDUFA3, CATSPER1, SCO2, SNRPB, PMEPA1, GET3, CDC42EP5, NT5DC2, MVP, SYCE1L

Decreased expression (132):
DNAJC5, ATP6V1G1, GNB1, UBE2V2, CAPN2, EXOC5, PSMD2, KRT10, PLAGL2, PGK1, GLS2, DDX46, TOR1B, RAN, LDHD, TBPL1, MTCH1, TUBB6, EIF3A, CSTF2T, MTHFD2, PRDX3, MRFAP1, HSP90AB1, SLBP,
YME1L1, PRXL2C, LGALS8, MCM3, PCBP1, PRAME, ERRFI1, KIF23, MSMO1, HNRNPA2B1, DNAJC1, SGCE, RSU1, MCUR1, MRPS18B, TARDBP, GFOD1, SUMO2, ARPC2, SF3B2, KPNA4, RELL1, TMEM167A, NSUN2, PLEKHG2,
SLC7A6, HES6, CTR9, CALCOCO2, ALG12, EIF4G2, CBFA2T2, DHX9, KLF6, SOAT2, FLCN, SRSF9, ISCA1, GNPTAB, DDIAS, TMEM8B, SUMO1, PPP2CA, PHKB, PAIP1, SRSF2, VDAC2, SARAF, COTL1, MFF,
EIF5, UBE2B, HMGCR, WASHC5, LRPAP1, CALB2, GXYLT1, MAGEF1, PDSS1, ARMC1, MAGEA3, AARS2, BICD2, XRCC6, RFC4, RTF2, SIKE1, PITX2, STAU1, DARS2, RRAD, EBNA1BP2, RNPS1, CYCS, SAPCD2,
TBC1D4, HSPA1A, DHRS2, IDH1, STX7, PTS, PMAIP1, VTA1, RECQL, ACO1, CCT2, ITGB1BP1, GPX8, SFR1, CNOT1, CLIC4, MTMR4, MAPK9, SPARC, HNRNPC, NSD3, MAGEA1, BCCIP, UHRF1, EIF2B2,
BET1, TAF9, ZNF704, VLDLR, C9orf72, RBM3, THOC3
